# Gemfibrozil-700 mg/kg in Corn Oil-Rat-Liver-0.25d

Organism: Rattus norvegicus
Source: Enrichr library DrugMatrix
Set type: genes differentially expressed in rat or human cells and tissues after a compound
Resource: https://ntp.niehs.nih.gov/drugmatrix/

Up-regulated or higher (287):
Abcb11, Abcc2, Acaa1b, Acaa2, Acadl, Acadm, Acads, Acat1, Acly, Acox1, Acsl1, Acsl3, Adam15, Adcy4, Adi1, Adtrp, Alas1, Aldh3a2, Als2cl, Ankrd10, Anp32e, Apeh, Apoe, Araf, Arg1,
Arl1, Aspg, Tat, Atf3, Atp5mc3, Azi2, Bcl2l13, Bet1, Bkgd, Bnip3l, Bzw1, C17h7orf25, C18h18orf32, C3, C9, Camk2n1, Ccdc47, Cd1d1, Cd302, Cd4, Ces1c, Cfap20, Cggbp1, Chrng, Coa5,
Commd6, Cox7b, Cpn1, Cpt2, Creg1, Cs, Cul3, Cyp2e1, Cyp3a18, Cyp3a23-3a1, Cyp51, Degs1, Dhrs7, Dnajb9, Dnmbp, Dock9, Dph3, Dsp, Dus1l, Eci3, Eef1b2, Egfr, Ehhadh, Eif2s1, Eif2s2,
Eif4a1, Enpp2, Epb41l5, Ephx1, Erlin1, Ets2, Fabp1, Fahd1, Fam76a, Fam98a, Fam98b, Fasn, Fbp1, Fbxo21, Fetub, Fh, Fkbp11, Fmc1, Ftcd, G0s2, Gbe1, Gc, Gch1, Gclc, Gclm,
Gda, Gemin7, Ghdc, Glod5, Gls2, Glul, Gne, Gnmt, Gnpnat1, Gpat4, Gpatch8, Gpcpd1, Gpn1, Gpr12, Grpel1, Gys2, Hacl1, Hadhb, Hdgfl2, Hdip1, Hectd1, Herpud1, Hexa, Hmga2, Hmgcr,
Hmgn1, Hprt1, Hsd17b2, Hspa5, Hspa8, Hspb8, Hspe1, Iars1, Ide, Ifrd1, Il33, Itih3, Jtb, Katnbl1, Kdelr2, Khk, Klf15, Kmo, Ldha, Lmbrd1, Manf, Mat1a, Mcrip2, Me1, Med1,
Mfsd2a, Mgat3, Mgll, Mgst1, Minpp1, Mkrn1, Mob4, Mpc1, Msmo1, Msrb1, Mst1, Mtarc1, Mtarc2, Mtss1, Myd88, Myo1b, Nap1l4, Nat9, Ndufb8, Cbfb, Nit1, Nit2, Nlgn2, Npm1, Nptxr,
Nsa2, Nsun2, Nudt7, Nupr1, Odc1, Padi3, Pah, Palmd, Pccb, Pck1, Pde6d, Pdia5, Pdk4, Pgrmc1, Pigr, Pkp2, Plxnd1, Pole4, Pon1, Ppcs, Ppif, Prkd3, Psma4, Psma6, Psmb7,
Psme4, Ptgis, PTHR1, Ptpn21, Pttg1ip, Pxmp2, Pxmp4, Ranbp9, Rapgef4, Rarres2, Rbbp7, Rbck1, Rbm25l1, Rbm8a, Retreg1, Retsat, Rfx1, RGD1565157, Ripk4, Rnf139, Rpl10, Rpl10a, Rpl23, Rpl32, Rps11,
Rps19, Rps20, Rps3a, Rps6, Rraga, Rsad2, Sar1b, Sds, Sec11a, Sec23b, Selenop, Sephs2, Serp1, Serpina3c, Serpina3n, Sertad1, Sik1, Siral2, Slc25a20, Slc25a25, Slc25a30, Slc25a33, Slc26a5, Slc38a4, Slc3a2,
Slc4a4, Smim14, Snrnp25, Sod1, Sparc, Srsf11, Srsf5, Tcp1, Tfam, Tfrc, Timm8a1, Tmem14c, Tmem256, Tollip, Tprg1l, Tram1, Trnt1, Tsku, Ttc1, Txnip, Ube2b, Ung, Urah, Use1, Uso1,
Usp2, Usp3, Vkorc1, Vwf, Wbp2, Wdr12, Wdr13, Xpo1, Yipf5, Yrdc, Zfp354a, Zfp36l1

Down-regulated or lower (313):
Aadat, Abcc6, Abhd14b, Abhd2, Acox2, Acp2, Acsl4, Acta2, Adh1c, Adipor2, Adss2, Auh, Agpat2, Agxt2, Ak3, Akr1a1, Akr1c14, Akr1d1, Alad, Alb, Aldh6a1, Amacr, Amfr, Ankrd13c, Anp32a,
Anpep, Apcs, Apoa1, Apoa2, Apoa5, Apoc1, Arap1, Arf4, Arf5, Arhgef19, As3mt, Asgr1, Asgr2, Atosa, Atp5f1c, Atp5f1d, Atp5mc1, Atp5mc2, Avpr1a, Azgp1, Baat, Bach1, Banf1, Bmp1, Bsg,
Btbd2, C13h1orf115, C1qa, C1qb, C1s, C2, C4bpa, C8b, Calm3, Carhsp1, Ccl6, Cd14, Cd3d, Cdc42, Cdh1, Cdip1, Cdo1, Cdv3l1, Cela1, Cfi, Churc1, Cisd3, Clpx, Clta, Clu,
Cnppd1, Comt, Cops6, Cops9, Cp, Cpb2, Cpeb4, Cpq, Cpt1a, Csad, Cth, Ctsh, Cxcl12, Cxxc5, Cycs, Cyp2a2, Cyp2c11, Cyp2c22, Cyp2c6, Cyp2f4, Cyp4f6, Cyp7a1, Cyp8b1, Dcxr, Ddc,
Depp1, Dgat2, Dhrs1, Dhrs3, Dhtkd1, Diaph1, Dio1, Dlc1, Dram2, Ece1, Ei24, Ephx2, Esd, Etfb, F10, Fabp7, Fam162a, Fcgrt, Fkbp1a, Fmo1, Furin, Fzd5, G6pc1, Gabarap, Gamt,
Gck, Gckr, Gdf15, Gjb1, Gk, Glyatl2, Gsap, Gsta2, Gstm1, Gsta3, Gstt3, Gucy1b2, H1f0, Haao, Hadh, Hal, Hand1, Hao2, Hhex, Hnrnpk, Hnrnpm, Hp, Hpn, Hrg, HSD3B, Hsd3b7,
Ibsp, Id2, Ier2, Insig2, Irf2bpl, Itih4, Kank1, Kctd6, Pnp, Kynu, Lamp1, Lamp2, Lamtor2, Lcat, Ldhal1, Lgals8, Lhpp, LOC120101643, LOC302085, LOC679725, Lrp1, Mag, Map2k5, Map4k3, Masp2,
Mdh2, Mgat4b, Mif, Mpst, Mrfap1, Mrpl15, Mrpl53, Ndufa5, Ndufb10, Nipsnap1, Nipsnap3a, Nme2, Nme3, Nnt, Nr1h4, Nrep, Nsdhl, Nt5e, Nudt4, Oaf, Osbpl9, Otc, P4hb, Pabir1, Pacc1,
Park7, Pdia3, Pdia4, Pecr, Pemt, Pgam1, Pgap6, Pgk1, Pgrmc2, Phb2, Pkdcc, Pkig, Plau, Plbd1, Plg, Plin3, Pmvk, Pnrc1, Polg2, Pon2, Popdc2, Ppp1r3c, Prdx1, Prelid1, Proc,
Prodh2, Prph, Psma1, Psmb10, Psmb3, Psme1, Psmg1, Ptgr1, Pts, Pyroxd2, Qprt, Rab11a, Rad23b, Rbis, Rbp1, Rcbtb2, Rdh7, Reep6, Rexo2, Rfc1, Rnase4, Rnf128, Rnf8, Rpl12, Rpl18,
Rpl39, Rpl6, Rps15, S100b, Sc5d, Scp2, Sec22b, Selenbp1, Septin9, Serpina3m, Serpind1, Sert1, Shfl, Shmt2, Sigmar1, Slc10a1, Slc17a5, Slc22a18, Slc25a3, Slc27a2, Slc37a4, Slc39a8, Slc6a13, Slpi, Smco4,
Smpd1, Spp2, Ssna1, Stac3, Stard7, Stmp1, Stt3b, Sult1a1, SULT1C1, Sult1e1, Sumo3, Swi5, Tbca, Tcea3, Tceal9, Tgm2, Timm10, Tmed7, Tmed9, Tmem176a, Tmem205, Tnfrsf9, Tns1, Tpsb2, Tsc22d1,
Tsen34, Tspan31, Tst, Tuba1b, Tubb4b, Txn1, Ugdh, Upb1, Vtn, Wbp1l, Xirp1, Xylb
